Organism: Mus musculus
Source: Enrichr library RummaGEO DrugPerturbations 2025
Set type: genes differentially expressed after treatment with a drug or compound
Resource: https://rummageo.com/

Up-regulated or higher (111):
- Ddx50 (DExD box helicase 50)
- Srd5a1 (steroid 5 alpha-reductase 1)
- Lactb2 (lactamase, beta 2)
- Elovl5 (ELOVL fatty acid elongase 5)
- Susd4 (sushi domain containing 4)
- Letm1 (leucine zipper-EF-hand containing transmembrane protein 1)
- Phaf1 (phagosome assembly factor 1)
- Egfr (epidermal growth factor receptor)
- fh (fetal hematoma)
- Irx1 (Iroquois homeobox 1)
- Zfp628 (zinc finger protein 628)
- Pdhx (pyruvate dehydrogenase complex, component X)
- Rbm12 (RNA binding motif protein 12)
- Otc (ornithine transcarbamylase)
- Hes6 (hairy and enhancer of split 6)
- Crnkl1 (crooked neck pre-mRNA splicing factor 1)
- Mme (membrane metallo endopeptidase)
- Omd (osteomodulin)
- Crem (cAMP responsive element modulator)
- Mcm10 (minichromosome maintenance 10 replication initiation factor)
- Camk1d (calcium/calmodulin-dependent protein kinase ID)
- Lrrc15 (leucine rich repeat containing 15)
- Chrna4 (cholinergic receptor, nicotinic, alpha polypeptide 4)
- Serpina12 (serine (or cysteine) peptidase inhibitor, clade A (alpha-1 antiproteinase, antitrypsin), member 12)
- Fads2 (fatty acid desaturase 2)
- Hspa5 (heat shock protein family A (Hsp70) member 5)
- Pnpla7 (patatin-like phospholipase domain containing 7)
- CES3
- Trmt10c (tRNA methyltransferase 10C, mitochondrial RNase P subunit)
- Sucnr1 (succinate receptor 1)
- Mpg (N-methylpurine-DNA glycosylase)
- Wdtc1 (WD and tetratricopeptide repeats 1)
- Fads1 (fatty acid desaturase 1)
- C6 (complement component 6)
- Tbrg4 (transforming growth factor beta regulated gene 4)
- Acsl5 (acyl-CoA synthetase long-chain family member 5)
- Ttc39c (tetratricopeptide repeat domain 39C)
- Gpd2 (glycerol phosphate dehydrogenase 2, mitochondrial)
- Lactb (lactamase, beta)
- Manf (mesencephalic astrocyte-derived neurotrophic factor)
- Hccs (holocytochrome c synthetase)
- Rdh11 (retinol dehydrogenase 11)
- Bysl (bystin-like)
- Orc4 (origin recognition complex, subunit 4)
- Foxk2 (forkhead box K2)
- Trhde (TRH-degrading enzyme)
- Hspa4 (heat shock protein family A (Hsp70) member 4)
- Gabbr2 (gamma-aminobutyric acid type B receptor subunit 2)
- Thoc5 (THO complex 5)
- Cyp27a1 (cytochrome P450, family 27, subfamily a, polypeptide 1)
- Mid1ip1 (Mid1 interacting protein 1 (gastrulation specific G12-like (zebrafish)))
- Atg13 (autophagy related 13)
- Alas2 (aminolevulinic acid synthase 2, erythroid)
- Pelo (pelota mRNA surveillance and ribosome rescue factor)
- Lhpp (phospholysine phosphohistidine inorganic pyrophosphate phosphatase)
- Olig1 (oligodendrocyte transcription factor 1)
- Tm7sf2 (transmembrane 7 superfamily member 2)
- Slc1a2 (solute carrier family 1 (glial high affinity glutamate transporter), member 2)
- Sc5d (sterol-C5-desaturase)
- Nsd3 (nuclear receptor binding SET domain protein 3)
- Tasp1 (taspase, threonine aspartase 1)
- Pygl (liver glycogen phosphorylase)
- Cyp2u1 (cytochrome P450, family 2, subfamily u, polypeptide 1)
- Apex2 (apurinic/apyrimidinic endonuclease 2)
- Cs (citrate synthase)
- Cbs (cystathionine beta-synthase)
- Nudt7 (nudix hydrolase 7)
- Haao (3-hydroxyanthranilate 3,4-dioxygenase)
- Cyb5b (cytochrome b5 type B)
- Nsmf (NMDA receptor synaptonuclear signaling and neuronal migration factor)
- Cycs (cytochrome c, somatic)
- Glul (glutamate-ammonia ligase)
- Acly (ATP citrate lyase)
- Pdilt (protein disulfide isomerase-like, testis expressed)
- Usp14 (ubiquitin specific peptidase 14)
- Anks4b (ankyrin repeat and sterile alpha motif domain containing 4B)
- Ltv1 (LTV1 ribosome biogenesis factor)
- Acss2 (acyl-CoA synthetase short-chain family member 2)
- Grb14 (growth factor receptor bound protein 14)
- Aasdhppt (aminoadipate-semialdehyde dehydrogenase-phosphopantetheinyl transferase)
- Lap3 (leucine aminopeptidase 3)
- Olfm3 (olfactomedin 3)
- Rtn4ip1 (reticulon 4 interacting protein 1)
- Gask1a (golgi associated kinase 1A)
- Elovl2 (ELOVL fatty acid elongase 2)
- Me1 (malic enzyme 1, NADP(+)-dependent, cytosolic)
- Pdhb (pyruvate dehydrogenase (lipoamide) beta)
- Nsun2 (NOL1/NOP2/Sun domain family member 2)
- Vps37a (vacuolar protein sorting 37A)
- Shld2 (shieldin complex subunit 2)
- Tacc1 (transforming, acidic coiled-coil containing protein 1)
- Nsdhl (NAD(P) dependent steroid dehydrogenase-like)
- Sel1l3 (sel-1 suppressor of lin-12-like 3 (C. elegans))
- Acacb (acetyl-Coenzyme A carboxylase beta)
- Rbbp4 (retinoblastoma binding protein 4, chromatin remodeling factor)
- Hsd17b7 (hydroxysteroid (17-beta) dehydrogenase 7)
- Ublcp1 (ubiquitin-like domain containing CTD phosphatase 1)
- Dip2c (disco interacting protein 2 homolog C)
- Tut7 (terminal uridylyl transferase 7)
- Tuft1 (tuftelin 1)
- Paox (polyamine oxidase (exo-N4-amino))
- Cd7 (CD7 antigen)
- Efna3 (ephrin A3)
- Adcy1 (adenylate cyclase 1)
- Myo6 (myosin VI)
- Tektip1 (tektin bundle interacting protein 1)
- Sec13 (SEC13 homolog, nuclear pore and COPII coat complex component)
- Lifr (LIF receptor alpha)
- Ca3 (carbonic anhydrase 3)
- Nr1d1 (nuclear receptor subfamily 1, group D, member 1)
- Got1 (glutamic-oxaloacetic transaminase 1, soluble)

Down-regulated or lower (111):
Id1, Slc16a5, Lrg1, Mtnr1b, Mthfd1l, Lcn2, Fmo2, Dynll1, Cd63, Hgfac, Tmc3, Asrgl1, Apcs, Slc39a5, Ctsd, Ptgr1, Srxn1, Hoxa7, Trim24, Stap1, Npm2, Nmrk2, Apoa4, Fmo1, Ctnnbip1,
Mmp14, Troap, Psap, Smim24, ZNF3, Pld3, Lgals2, Agt, Tspan4, Aqp3, Caln1, Spire2, Cyp39a1, Gata6, Rorc, Rad51b, Ildr2, Cux2, Hrg, Acad10, Osbpl7, Afp, Nkain3, Fmo3, Cp,
Cracd, Mfge8, Tango2, Man2b2, Rdh5, Slc48a1, Fhl3, Grn, Sardh, Marco, Hp, Fam163b, Cbr1, Gal3st1, Pck2, Lyve1, Dmkn, Prg4, Pon1, Tmem176a, Inhbb, Hexa, Mok, Ctps2, Wnt5b,
Tmem176b, Slc15a4, Camk2a, Abcd2, Itgb5, Rasl11b, Gpat3, Adam32, Tmprss2, Bex2, Pdk4, Aldh1b1, Fgl1, Rrad, Lypd5, Gpx3, Sptbn4, Stmn1, Hycc1, Treh, Ctsc, Shisa8, Vpreb3, Bsg, Itih4,
Fam234b, Elmod3, Inha, Erp27, Fam131c, Osbpl3, Psat1, Eid1, Ccl24, Six3, Accs

Set: GSE169155 3 V 2 ACETAMINOPHEN MOUSE
Study: GSE169155
